Genes Up-Regulated In HD Markers In Mouse BV2 Cells GSE54443
Homo sapiens, Enrichr library HDSigDB Human 2021

Study: GSE54443
Set type: gene signatures collected for Huntington's disease research
Resource: https://www.hdinhd.org/

Genes (71):
AKR1C1, AKR1C2, AKR1C3, AKR1C4, ANK1, ANKRD34A, APOBEC4, ATP6V0E2, ATP6V1B1, ATP6V1E2, BATF, BCL2L14, BFSP2, BGLAP, C1QTNF1, CABP4, CAPG, CDH10, CEACAM19, CECR2, CLEC2D, CLEC2L, CLEC4A, CLEC6A, CPA2,
CPZ, DMGDH, DTX2, DYRK4, EFNB3, ELFN2, FGD5, FPR2, FPR3, GABRR3, GALNT16, GIMAP7, GRIN2D, HPN, HR, KCTD16, KLRB1, LRTM2, LY9, MANSC4, MARCHF10, MESP1, MIR103A2, MIR27A, NID2,
NRAP, OAS1, PDE6B, PPM1N, PRKG2, PTPRD, PTPRF, RAB27A, RAPGEF2, RHCG, SLC28A2, SLC35F1, SOBP, TENM2, TNF, TREML4, WDR27, WNT11, ZFP37, ZNF454, ZNF786
